# Aspirin-35 mg/kg in Corn Oil-Rat-Kidney-3d

Organism: Rattus norvegicus
Source: Enrichr library DrugMatrix
Set type: genes differentially expressed in rat or human cells and tissues after a compound
Resource: https://ntp.niehs.nih.gov/drugmatrix/

Up-regulated or higher (304):
Acaa2, Id2, Rpl35a, Vps51, Gstt3, Akr7a3, Fbl, Mrps7, Psme1, Atp5f1a, Atp1b1, Selenoh, Sar1b, Rps10, Cox18, C2cd5, Sae1, Sorbs1, Txndc12, Rpl32, Psma5, Pnrc2, Selenow, Immt, Ddi2,
Wfdc2, Ltap1, Chst10, Arhgdib, Fam180a, Ccr5, Nlgn2, Amfr, Stx7, Cxcl12, Pfdn5, Calb1, Popdc2, Anp32a, Tmem147, Clec4a3, Prodh2, Mtmr11, Dusp7, Tmem176a, Ivns1abp, Gnpnat1, Ywhah, Dram2, Banf1,
Araf, Lage3, Abt1, Rbbp7, Psmb7, Cdo1, Arih1, Hrk, Selenof, Pecr, Hsd17b10, Hmgb1, Picalm, Ubr5, Ran, Pcolce, Rpl23, Hmga2, Rps17, Pdlim4, Cpeb4, Nr1h4, Cpq, Gbe1, Dennd6a,
Ipmk, Rbp1, Ddit4l, Ndufb8, Cyp2e1, Ndufs2, Cth, Zfand6, Ppp1r1b, Rps3a, Ndfip1, Cmbl, Vps25, Spcs3, Slco1a1, Rhoc, Rfc1, Srrm2, Inmt, Fbln5, Snx2, Glod5, Ubl3, Acta2, Adora3,
Loxl1, Ybx3, Ctsh, LOC690109, Snapin, Rtl8a, Timm23, Plec, Etnk1, Mtch2, Naxe, Crem, Ndufs7, Ddx42, Gripap1, Col4a5, Rpsa, Spp1, Son, Chmp6, Atp6v1h, Xpo1, Med21, Stn1, Tmed2,
Tmem223, Washc3, Tspan3, Brox, Urod, Tmub1, Prpf39, Tsc22d3, Ndufv2, Fcho2, Arl2bp, Tmed7, Pacsin2, Itpa, Rnf128, Rbis, Eif4a1, Psmd6, Eif2s2, Slc39a13, Tmem183a, Rhoa, Mrps23, Txn1, Psme4,
Hadh, Irf7, Itprid2, Psmb10, Mrps33, G3bp2, Oplah, Bri3, Baat, St3gal6, Sod1, Pex5, Pnpt1, Pmpca, Uqcc2, Palm2akap2, Atp6v1f, Tsku, Kdelr1, Tgoln2, Klf9, Lsm14a, Imp3, Gdi2, Grpel1,
Wls, Srbd1, Tnc, Tceal9, Rexo2, Dnajc15, Churc1, Erlin1, Uqcrc2, Vegfa, Nit2, Gpx3, Ankrd13c, Rin2, Atp6v0b, Nsmce1, Slc45a3, Chmp5, Rps20, Pcbp4, Alas2, Anapc5, Per1, Mrpl28, Cpt1a,
Akr1b1, C1qc, Rwdd4, Fbxo9, Esd, Zfp746, Dis3l, Slc4a4, Eif2s1, Cp, Derl1, Ppp1r1a, C1qa, Bckdhb, Psmb4, Slc6a18, Tacr1, Trap1, Ssrp1, Gchfr, Nme2, Dao, Trmt2a, Atp5mc3, Ephx2,
Tmcc2, Cstb, Prph, Herpud1, Cdc50b, Gsta2, Abca2, Reck, Aadat, Anxa1, Cltrn, Resf1, Itm2c, Rrp1, Dpys, Zc3h15-ps3, Imp4, Echdc2, Egf, Yrdc, Rpl39, Trappc6a, Atp5mc1, Bbs2, Uso1,
Cnppd1, Defb1, Atp5f1c, Glul, Rnaset2, Rapgef5, Txnip, Cct2, C17h6orf62-ps1, Pnp, Orc4, B3GNT1, Tmem205, Cnn3, Ces1c, Maged2, Tpd52l2, Hrg, Sert1, Mccc1, Dnaja2, Wtap, HIAT1, C1h11orf58, Pacc1,
Lrrc42, Sult1c2a, Gclc, Adra1b, Slco1a8, Farsb, Psmd12, Rnf19a, Gstp1, Srsf5, Kmt2e, Ca2, Tmed10, Trpm7, Abhd17c, Dcn, Umod, Dapk1, Sccpdh, S100a4, Echs1, Sub1, Ibsp, Park7, Fth1,
Flna, Ugdh, Psma6, Slc9a3

Down-regulated or lower (296):
Abcf2 Abhd14b Acadm Acox1 Acss2 Acy1 Adamts1 Adi1 Adss2 Agtrap Agxt2 Ahcy Ak2 Ak3 Akr1a1 Anpep Apoe Arf4 Arpc1a Arpin Atp13a1 Atp5f1d Atp5pb Atp6v1a Atp6v1c1
Atrnl1 Bckdk Bola3 Bpnt1 Bsg Btbd1 Btbd2 Btf3 C13h1orf115 C1qbp C20h6orf136 Calml4 Camk2n1 Casr Ccdc47 Cd63 Cd74 Cdc42 Cela1 Chkb Ciapin1 Cib1 Cisd3 Ckap5 Clp1
Cndp1 Coa4 Comt Copb2 Cope Coprs Cops9 Cotl1 Cox5a Crat Cryz Ctbp1 Cxhxorf38 Cxxc5 Cyb5a Cycs Cyp4b1 Dcxr Ddc Degs1 Dek Dgkg Dio1 Dmac1 Dnpep
Dusp3 Eci3 Ehd1 Ehhadh Eif3g Eif5 Entpd4 Eps8l2 Espn Ezr Fam20c Fbp1 Fbxw5 Fem1b Fibp Fmo1 Fn3k Folr1 Fxyd2 G0s2 G6pc1 Gadd45a Galnt11 Gatad1 Gatm
Gga3 Glb1 Grhpr Gsta3 Gucy1b2 Hand1 Hao2 Hbs1l Hcfc1r1 Hexa HIST1H4B Hmgn1 Hmgn3 Hoga1 Hprt1 Hsbp1 Hspa5 Hspa8 Hspe1 Htra1 Iah1 Id3 Idh3g Igfbp5 Ip6k1
Jun Kcna2 Kctd6 Kiaa1191 Kifc1 Klc1 Kmt2b Krt7 Lamp1 Lamtor1 Larp4b Ldha Ldhb Ldhd Lhpp Lias LOC103690178 LOC302085 Lrp2 Lrpap1 Ltbp4 Lyplal1 Marchf6 Me1 Micos10
Mpp1 Mpst Mrfap1 Mrpl10 Mrpl11 Mrpl16 Mrpl17 Mrpl30 Mrps12 Mrps14 Mrps16 Mrps24 Mrps25 Mrps35 Msmo1 Msrb1 Mtarc2 Mxd4 Nap1l4 Nat8f3 Ndufa5 Ndufaf8 Ndufb10 Ndufb11 Nherf1
Nipsnap1 Nit1 Nomo1 Nptxr Nr1h3 P4hb Pabir1 Pah Parp16 Pbld1 Pcbp1 Pck1 Pdcd6ip Pdk2 Perp Pgam1 Pgk1 Pgrmc1 Phb2 Phpt1 Plac8 Plbd2 Plpbp Pnpla2 Pc
Pofut2 Pole4 Proc Prpsap2 Psma4 Psmd2 Psmd3 Psmd4 Psph Ptcd3 Pts Pttg1ip Rab11b Rab17 Rab29 Rab5if Rack1 Raly Ranbp1 Ren RGD1561181 RGD1564906 Rhot1 Rnasek Rnf10
Rnf5 Rnf7 Rpl10 Rpl10a Rpl12 Rpl6 Rps11 Rps6 Rraga Rrp7a S100a16 Samm50 Scamp2 Scnm1 Scoc Scp2 Sdcbp Sdhb Sdhd Selenbp1 Selenop Sesn1 Sh2b1 Slc19a1 Slc22a1
Slc22a12 Slc22a18 Slc22a2 Slc22a5 Slc25a10 Slc25a3 Slc25a30 Slc25a52 Slc27a2 Slc29a3 Slc37a4 Slc3a1 Slc48a1 Slc7a7 Smco4 Smim7 Snw1 Snx3 Sostdc1 Sparc Spp2 Sptbn1 Srp72 Stk38 Stmp1
Sumo3 Taf6l Tardbp Tff3 Timm8a1 Tmem126a Tmem41a Tns1 Tpcn1 Tpp1 Tpt1 Trappc1 Trim32 Tsen34 Tubb4b Ubqln1 Upb1 Vdac2 Vps29 Wbp2 Zfp36l1
